piperacetazine-3574
Homo sapiens, Harmonizome dataset CMAP Signatures of Differentially Expressed Genes for Small Molecules

Set type: small molecule perturbation
Association: gene-small molecule associations by differential expression of gene following small molecule perturbation
Measurement: gene expression by microarray

Increased expression (100):
- ZNF165 (zinc finger protein 165)
- EFNA3 (ephrin A3)
- MGAM (maltase-glucoamylase)
- TRIM36 (tripartite motif containing 36)
- WDTC1 (WD and tetratricopeptide repeats 1)
- ZNF506 (zinc finger protein 506)
- SLAMF7 (SLAM family member 7)
- SDHB (succinate dehydrogenase complex iron sulfur subunit B)
- RNF6 (ring finger protein 6)
- CNOT4 (CCR4-NOT transcription complex subunit 4)
- ACAA2 (acetyl-CoA acyltransferase 2)
- ZNF589 (zinc finger protein 589)
- GOLGA2P5 (GOLGA2 pseudogene 5)
- MAFF (MAF bZIP transcription factor F)
- AGFG2 (ArfGAP with FG repeats 2)
- CALCR (calcitonin receptor)
- AKAP9 (A-kinase anchoring protein 9)
- ELAC2 (elaC ribonuclease Z 2)
- CAMK1 (calcium/calmodulin dependent protein kinase I)
- ENPEP (glutamyl aminopeptidase)
- SLC7A11 (solute carrier family 7 member 11)
- CDK13 (cyclin dependent kinase 13)
- RIPOR2 (RHO family interacting cell polarization regulator 2)
- ARHGEF11 (Rho guanine nucleotide exchange factor 11)
- POFUT1 (protein O-fucosyltransferase 1)
- CELF2 (CUGBP Elav-like family member 2)
- DAPK2 (death associated protein kinase 2)
- GAD1 (glutamate decarboxylase 1)
- PLCB1 (phospholipase C beta 1)
- ZMAT4 (zinc finger matrin-type 4)
- ADGRE1 (adhesion G protein-coupled receptor E1)
- LTBP4 (latent transforming growth factor beta binding protein 4)
- HLA-DQB1 (major histocompatibility complex, class II, DQ beta 1)
- LYST (lysosomal trafficking regulator)
- KLHDC8A (kelch domain containing 8A)
- TMPRSS4 (transmembrane serine protease 4)
- RSU1 (Ras suppressor protein 1)
- ABI2 (abl interactor 2)
- WSCD1 (WSC domain sialate O sulfotransferase 1)
- HIP1 (huntingtin interacting protein 1)
- RUFY3 (RUN and FYVE domain containing 3)
- MUC3B (mucin 3B, cell surface associated)
- COX6A2 (cytochrome c oxidase subunit 6A2)
- TMEM8B (transmembrane protein 8B)
- TM4SF1 (transmembrane 4 L six family member 1)
- CFHR4 (complement factor H related 4)
- ICOSLG (inducible T cell costimulator ligand)
- OPRPN (opiorphin prepropeptide)
- NEAT1 (nuclear paraspeckle assembly transcript 1)
- TMPRSS2 (transmembrane serine protease 2)
- CCDC85B (coiled-coil domain containing 85B)
- RAPGEF5 (Rap guanine nucleotide exchange factor 5)
- TEP1 (telomerase associated protein 1)
- SLC17A5 (solute carrier family 17 member 5)
- SLC7A1 (solute carrier family 7 member 1)
- AKAP4 (A-kinase anchoring protein 4)
- PHF20L1 (PHD finger protein 20 like 1)
- TP63 (tumor protein p63)
- RHBDD3 (rhomboid domain containing 3)
- ETV5 (ETS variant transcription factor 5)
- DIXDC1 (DIX domain containing 1)
- EFS (embryonal Fyn-associated substrate)
- INSIG1 (insulin induced gene 1)
- TBX2 (T-box transcription factor 2)
- COL9A3 (collagen type IX alpha 3 chain)
- RBFOX1 (RNA binding fox-1 homolog 1)
- BLTP1 (bridge-like lipid transfer protein family member 1)
- FLCN (folliculin)
- TOR1AIP1 (torsin 1A interacting protein 1)
- KLF9 (KLF transcription factor 9)
- ZMYND8 (zinc finger MYND-type containing 8)
- PATJ (PATJ crumbs cell polarity complex component)
- VDR (vitamin D receptor)
- LINC03124 (long independently transcribed non-coding RNA 3124)
- EHD2 (EH domain containing 2)
- TMEM63A (transmembrane protein 63A)
- LPIN1 (lipin 1)
- PPP2R5B (protein phosphatase 2 regulatory subunit B'beta)
- QTGAL (queuosine-tRNA galactosyltransferase)
- BLNK (B cell linker)
- SCN11A (sodium voltage-gated channel alpha subunit 11)
- PLK4 (polo like kinase 4)
- DOCK5 (dedicator of cytokinesis 5)
- IQSEC2 (IQ motif and Sec7 domain ArfGEF 2)
- STXBP5L (syntaxin binding protein 5L)
- SNCG (synuclein gamma)
- CPEB3 (cytoplasmic polyadenylation element binding protein 3)
- RGS6 (regulator of G protein signaling 6)
- AAK1 (AP2 associated kinase 1)
- NF1 (neurofibromin 1)
- GUSBP3 (GUSB pseudogene 3)
- MMP13 (matrix metallopeptidase 13)
- LMF2 (lipase maturation factor 2)
- QTMAN (queuosine-tRNA mannosyltransferase)
- UBQLN4 (ubiquilin 4)
- SIRT5 (sirtuin 5)
- NPC1 (NPC intracellular cholesterol transporter 1)
- C8orf44 (chromosome 8 putative open reading frame 44)
- QKI (QKI, KH domain containing RNA binding)
- CALML3 (calmodulin like 3)

Decreased expression (97):
- FOXN2 (forkhead box N2)
- MC1R (melanocortin 1 receptor)
- BRPF1 (bromodomain and PHD finger containing 1)
- TRAPPC14 (trafficking protein particle complex subunit 14)
- ZMAT5 (zinc finger matrin-type 5)
- CLPB (ClpB family mitochondrial disaggregase)
- EMID1 (EMI domain containing 1)
- ERN2 (endoplasmic reticulum to nucleus signaling 2)
- DDX54 (DEAD-box helicase 54)
- ATP6V0A4 (ATPase H+ transporting V0 subunit a4)
- RNF126P1 (ring finger protein 126 pseudogene 1)
- LIN7A (lin-7 cell polarity scaffold A)
- SCUBE3 (signal peptide, CUB domain and EGF like domain containing 3)
- SEMA4D (semaphorin 4D)
- ERN1 (endoplasmic reticulum to nucleus signaling 1)
- ABHD17B (abhydrolase domain containing 17B, depalmitoylase)
- GNL1 (G protein nucleolar 1)
- CYP2B7P (cytochrome P450 family 2 subfamily B member 7, pseudogene)
- CACNA1H (calcium voltage-gated channel subunit alpha1 H)
- SHARPIN (SHANK associated RH domain interactor)
- MED15 (mediator complex subunit 15)
- RNF39 (ring finger protein 39)
- EXD3 (exonuclease 3'-5' domain containing 3)
- PRB3 (proline rich protein BstNI subfamily 3)
- QTRT1 (queuine tRNA-ribosyltransferase catalytic subunit 1)
- KIAA0319L (KIAA0319 like)
- ARHGEF17 (Rho guanine nucleotide exchange factor 17)
- RNF43 (ring finger protein 43)
- P2RY6 (pyrimidinergic receptor P2Y6)
- XAB2 (XPA binding protein 2)
- OR12D2 (olfactory receptor family 12 subfamily D member 2)
- DYRK3 (dual specificity tyrosine phosphorylation regulated kinase 3)
- TGFBR3 (transforming growth factor beta receptor 3)
- SUSD4 (sushi domain containing 4)
- KCNMB3 (potassium calcium-activated channel subfamily M regulatory beta subunit 3)
- CAMTA2 (calmodulin binding transcription activator 2)
- MAGEA3 (MAGE family member A3)
- PADI1 (peptidyl arginine deiminase 1)
- TRMT13 (tRNA methyltransferase 13)
- DSCAM (DS cell adhesion molecule)
- TRAIP (TRAF interacting protein)
- TMEM121 (transmembrane protein 121)
- ZNF16 (zinc finger protein 16)
- JUNB (JunB proto-oncogene, AP-1 transcription factor subunit)
- FOSL1 (FOS like 1, AP-1 transcription factor subunit)
- GNB1L (G protein subunit beta 1 like)
- RABL6 (RAB, member RAS oncogene family like 6)
- CCDC88C (coiled-coil and HOOK domain protein 88C)
- ALPK1 (alpha kinase 1)
- CENPO (centromere protein O)
- HIVEP3 (HIVEP zinc finger 3)
- PNPLA6 (patatin like domain 6, lysophospholipase)
- PPIP5K1 (diphosphoinositol pentakisphosphate kinase 1)
- GFPT2 (glutamine--fructose-6-phosphate transaminase 2)
- PDE12 (phosphodiesterase 12)
- TUBA3C (tubulin alpha 3c)
- NPM3 (nucleophosmin/nucleoplasmin 3)
- SLC16A10 (solute carrier family 16 member 10)
- POPDC3 (popeye domain cAMP effector 3)
- ASPSCR1 (ASPSCR1 tether for SLC2A4, UBX domain containing)
- HERC3 (HECT and RLD domain containing E3 ubiquitin protein ligase 3)
- USP21 (ubiquitin specific peptidase 21)
- MFAP2 (microfibril associated protein 2)
- C14orf93 (chromosome 14 open reading frame 93)
- LGALS3BP (galectin 3 binding protein)
- NEK11 (NIMA related kinase 11)
- TRIM25 (tripartite motif containing 25)
- A4GALT (alpha 1,4-galactosyltransferase (P1PK blood group))
- SMPD2 (sphingomyelin phosphodiesterase 2)
- UNC119 (unc-119 lipid binding chaperone)
- ZKSCAN3 (zinc finger with KRAB and SCAN domains 3)
- C1orf159 (chromosome 1 open reading frame 159)
- ACAD10 (acyl-CoA dehydrogenase family member 10)
- ZNF747 (zinc finger protein 747)
- RAB3A (RAB3A, member RAS oncogene family)
- CDK3 (cyclin dependent kinase 3)
- IMPDH1 (inosine monophosphate dehydrogenase 1)
- CDK20 (cyclin dependent kinase 20)
- MAST3 (microtubule associated serine/threonine kinase 3)
- IGFBP6 (insulin like growth factor binding protein 6)
- CCND3 (cyclin D3)
- CRY2 (cryptochrome circadian regulator 2)
- CDADC1 (cytidine and dCMP deaminase domain containing 1)
- SECTM1 (secreted and transmembrane 1)
- SULT4A1 (sulfotransferase family 4A member 1)
- CFD (complement factor D)
- MTSS2 (MTSS I-BAR domain containing 2)
- STIM1 (stromal interaction molecule 1)
- CWF19L1 (CWF19 like cell cycle control factor 1)
- BFSP1 (beaded filament structural protein 1)
- MAGEA6 (MAGE family member A6)
- PTCD2 (pentatricopeptide repeat domain 2)
- VPS37B (VPS37B subunit of ESCRT-I)
- CSTA (cystatin A)
- RAB3IL1 (RAB3A interacting protein like 1)
- ACTL8 (actin like 8)
- CYP1A1 (cytochrome P450 family 1 subfamily A member 1)
